Experiment: NR1I3 KNOCKIN BACKGROUND MOUSE GSE40120 CREEDSID GENE 3071 DOWN
Species: Mus musculus (genes given as human orthologs)
Database: ChEA3 benchmark signatures
Content: genes that go down after a single transcription factor is knocked out, knocked down or overexpressed (GEO study)

Genes (222):
AADAC, ADAMDEC1, ADGRE4P, ADH4, AGFG2, ANKRD33B, AP2B1, APOA5, APOB, APOC4, AQP9, AR, ARHGEF10, ASB13, ASNS, ASPRV1, ATF6, ATM, ATP11A, ATP11C, B3GALT1, BCO2, BHMT, BMAL1, BRWD3,
C4BPA, C9, CALD1, CASP6, CASQ1, CAT, CCL8, CD164, CDH1, CDH2, CEP85, CFH, CFHR1, CFI, CHKA, CKS1B, CLCNKB, CLDN2, CLEC7A, CLPX, COL3A1, COMT, COPA, CPEB4, CPOX,
CROT, CSAD, CXCL1, CXCL14, CYB561, CYB5B, CYCS, CYP7A1, CYP7B1, DCT, DDIT4, DIO1, DNAJC12, DNLZ, DPYD, EI24, EID1, ERCC6L, ERRFI1, ETFDH, FABP2, FABP5, FBP1, FERMT2, FGD6,
FIGN, FLOT2, FLVCR2, FSHR, FZD9, GAB3, GAS6, GBP6, GCLC, GLI3, GPHA2, GRB14, HELZ2, HMGB3, HMGCS1, HOXC13, HSD17B12, HSD17B13, HSD3B7, IFIT1, IFIT3, IFRD2, IGF2BP2, IGFBP3, IGKJ1,
IHH, IL13RA1, IL1R1, INHBC, IRF7, KRTAP5-4, LASP1, LBR, LDHA, LEAP2, LGR5, LGR6, LILRB4, LMO2, LNX1, LPL, LRG1, LRP5, MAPK8IP1, MBL2, MCOLN2, MEOX1, MIF4GD, MLH1, MMD,
MME, MOXD1, MPC1, MSMO1, MT2A, NAV2, NFKBIZ, NPR2, NPTN, NR1D1, NR1I3, NUDCD3, NUDT7, NUP160, OAT, OLFML2B, ORM2, OSMR, P2RX4, PARP14, PARP3, PAX4, PCP4L1, PDE4B, PHLDB2,
PLS3, PPARA, PPM1M, PPP1R3C, PRELID3A, PRKAR2A, PRKCD, PRKD3, PRTN3, PSAP, PSAPL1, PSMG2, PSORS1C2, PTPRF, PYHIN1, RAD23B, RAD51B, RBM3, RCSD1, RDX, REM2, RGN, RNASE4, RNFT1, RPAP3,
S100A8, S100A9, S1PR1, SAA4, SAT1, SCG3, SEC11C, SEPTIN10, SERPINE2, SH3BGRL, SLC17A2, SLC22A1, SLC30A5, SLC38A2, SLC41A2, SLC4A4, SLCO2A1, SNHG11, SOCS3, SREBF1, ST3GAL3, ST8SIA5, STAT2, STEAP4, SUCNR1,
TAB2, TIFA, TLCD4, TMEM87A, TNFSF8, TRAFD1, TREM1, TRIM43, TRMT44, TSEN34, TSPAN12, TUBB4A, UBE2E2, UCN2, UNC13B, UPK3B, VASN, WSB1, XRN1, ZBTB18, ZC3H12C, ZIM3
